CACNG8
Homo sapiens, CM4AI KOLF21J CRISPRi Gene Perturbation Atlas, Harmonizome

Up-regulated genes (208):
A3GALT2, ADRA1B, AGR2, AGTR1, ALPG, AMER1, ANGPTL3, ANKRD34A, ANKRD62, APBA2, APOC4, ARR3, ASCL3, ATOH7, AVPR1A, BPI, BPNT2, BSX, C10orf105, C3orf22, C8orf89, CA5A, CABCOCO1, CABP7, CACNA1S,
CAGE1, CCDC116, CCL18, CD300LB, CDX2, CEBPE, CETP, CFAP141, CFAP99, CH25H, CHI3L2, CHST5, CIMIP3, CLDN9, CLXN, COL16A1, COL4A6, CSAG1, CYP2E1, CYP4A11, CYYR1, DDX43, DDX56, DHH, DMRT1,
DMRT2, DSG3, ECSIT, EDDM3A, EHD2, EPO, EXOC3L4, FAM187B, FCGR3B, FFAR1, FFAR2, FGD1, FGF21, FNDC1, FOXF1, GALP, GLOD5, GNG13, GOLGA6L7, GOLGA8N, H1-6, HBG2, HCRTR2, HHLA2, HIPK4,
HLA-DQA1, HMGCS2, HMX1, HSD11B1, HSD3B7, HSF4, HTR5A, IFNL3, IL36R, IL5RA, INO80B, KCNK9, KIAA1755, KIFBP, KRT222, KRT23, KRTAP5-10, LGALS2, LIPK, LMX1B, LPAR5, LTB4R2, LURAP1L, LUZP4, MAB21L4,
MAGEB1, MBTPS2, MEIOSIN, MEOX1, MINDY4B, MUC15, MUC22, MYBPH, MYCBP2, NCF1, NET1, NEUROD2, NEUROG3, NHLRC1, NLRP14, NOAZFP, NSRP1, NXF3, OGN, OR2A2, OR2AG2, OR52E5, P2RY4, PAN2, PATE3,
PCDHA7, PCDHGB5, PDYN, PFKP, PHF20L1, PHF24, PI16, PKP1, PLCH2, PLEK, PLGLB2, POLE, POU3F3, PPP1R12B, PPP4R1, PRAP1, PRG4, PRKX, PRR15L, PTGER1, R3HCC1L, RABGEF1, RASL10A, RBP4, RNF186,
RP1L1, RTKN2, SANBR, SBSN, SCN2B, SCRT1, SEC14L3, SELPLG, SENP6, SEPTIN12, SERTM2, SF3B4, SGCA, SLC25A31, SLC28A2, SLC36A2, SLFN11, SMLR1, SNX20, SP5, SPATA25, SPOCD1, SSTR5, ST6GAL2, SULT1C3,
SYT17, TBC1D31, TCAF2, TCF21, TEKT5, TEX101, TLX2, TMEM143, TMEM212, TMEM45A, TOMT, TOPAZ1, TPH1, TRIM55, TRIM74, TRMO, TRPM1, TSACC, TTYH2, TXNDC8, VCX3B, VWA3B, VWA7, WFDC6, WNT16,
WNT7B, WTIP, XCR1, XKR3, ZNF474, ZNF577, ZNF705A, ZNF883
